Organism: Homo sapiens
Source: CM4AI KOLF21J CRISPRi Gene Perturbation Atlas, Harmonizome

Up-regulated genes (268):
ABCA8, ABCB11, ABCG5, ADH6, AGO1, ALB, ANKRD33, APBB3, APOB, AQP10, ARHGEF17, ARL4D, ARMC12, ARPP19, ARSI, ART4, ASAP1, ASCL1, ATG3, ATP10B, ATP13A2, ATP4B, BBS9, BHLHA9, BOLA2,
BTLA, C1orf146, C1QTNF1, C2CD2, C2CD4D, C9, CA11, CACNA2D4, CCDC88A, CCER2, CCL25, CCN5, CD226, CD300LF, CD36, CD5L, CDYL, CFAP97D2, CHPF2, CIDEA, CIMAP1A, CMTM2, COL3A1, COLEC10, CSDE1,
CYS1, DDC, DDX18, DHRS1, DKK1, DNAAF1, DNAH12, DNAJC28, DRICH1, EFNB1, ELFN2, ELMOD1, ENTHD1, ERCC6L, ETFA, EVI2B, EXOC3L1, EXOC6B, EZHIP, FBXL22, FCGR2A, FGF5, FGF9, FOXL2, FXYD3,
GAGE12J, GBX2, GLB1L2, GLDN, GNAT2, GOLGA8K, GPR12, GPR135, GPR161, GRIA3, GUCY1A1, H2AC20, H4C1, HAVCR2, HBA2, HEPH, HHIP, HLA-DMB, HRG, HSD11B1, HTR1B, IGFBPL1, ISM2, ISOC1, ITGA8,
KCNF1, KCNK7, KHK, KLB, KLHDC8A, KLK10, KLK4, KLLN, KPNA6, LANCL3, LBHD1, LBR, LCN10, LECT2, LGALS4, LGALS9, LHFPL4, LMO1, LMOD3, LNP1, LOC107986837, LOC124906892, LRAT, LRRN4CL, MAB21L2,
MAEL, MAGEA3, MAGEB2, MATN2, MICU3, MPIG6B, MROH6, MTCL3, MTHFS, MUC5B, MYBPC1, MYF6, MYH15, MYO1H, NEDD8, NKAIN2, NOL12, NOTCH2NLR, NPIPB5, NSD1, NSL1, NUDT22, NUGGC, NUTM2B, OCA2,
OCM, OR10A3, OR1F1, OR5A1, ORM2, P2RY6, PA2G4, PAGE2B, PATE2, PBOV1, PDC, PGAM2, PIRT, PKP1, PLA2G4E, PLEK2, PLIN4, PNPLA1, PODNL1, POSTN, PPARG, PPP1R27, PPP4R3B, PRCP, PRDM1,
PRODH2, PSMB4, PTCHD4, PTGER3, R3HDML, RAG2, RANBP3L, RBP2, RDH16, RNF17, RPS6KA2, RSPH10B, RTKN, RUFY4, SC5D, SCG2, SCN2A, SEC22A, SIX2, SIX6, SLAIN1, SLC17A7, SLC20A1, SLC22A25, SLC25A41,
SLC38A3, SLC46A2, SLC51B, SLCO1A2, SMARCA1, SMIM45, SMPD3, SMYD1, SOD1, SOHLH2, SP100, SPDEF, SPEF1, SPMAP1, SPX, SRBD1, SRRM3, SRRM5, STAP1, STOX2, SUCLG1, SULT1A3, TAF7L, TAS2R3, TAS2R46,
TBC1D23, TBX10, TCF23, TCF7, TCHH, TEX29, TGM5, TIMD4, TLR7, TMC3, TMCO2, TMED10, TMEM236, TMEM45B, TMOD4, TMX1, TNFRSF10B, TNFRSF21, TOPAZ1, TP53I11, TP63, TPTE2, TRAF3IP3, TRHR, TRPC5OS,
TRPV3, TRPV6, TTC22, ULBP1, UPK3A, USH1G, USP50, UTP3, VCX, WFIKKN2, WNT9B, ZFP57, ZNF160, ZNF397, ZNF441, ZNF562, ZP2, ZPBP

Silenced gene: CAVIN4
